# Dimethyl-Terephthalate

Organism: Homo sapiens
Source: Enrichr library LINCS L1000 Chem Pert Consensus Sigs
Set type: genes differentially expressed after treatment with a drug or compound
Resource: https://maayanlab.cloud/sigcom-lincs/#/Download

Up-regulated or higher (243):
STC2 DLD MGAT4A MSRB1 PADI2 TRIM29 S100A8 ACAA1 PNRC1 CDCA4 PSMD6 COPZ2 DSP RAPGEF2 KLF5 FES MXRA7 LSM5 PROM1 PLCG2 LDHB NCAM1 ENO2 ZNF721 RDH14
PRR11 MFAP5 PILRB RCN2 PRDX2 ATP8B1 NRN1 EIF2S3 PLPP1 S100A12 OLFML2B HERPUD1 PCSK1 TFF1 CTSV RNF167 HBB SST PPIF ADAT1 MLXIP ACTB DDX21 TSPAN7 DCUN1D4
SNX10 LAMC2 COCH MYB PTX3 NKG7 MAN2A1 DEPTOR KIF20A CRYAB TUBB2B PFN2 SLC38A2 COX7A2L CHN1 IFITM3 ARMCX1 LYZ DNAJA3 RCAN2 PDZK1 RNF130 CSTA SLC2A5 TIAM1
HSPA2 ITGB1BP1 CAV1 GOLGA8H HP KRT19 DEFA4 RAB32 KIF3B COL15A1 TSPYL5 NFATC3 CHI3L2 LAPTM4B S100A2 YBX3 RRM2 KPNA6 LYRM2 GMCL1 ALDH5A1 MS4A3 NDRG1 KRT17 IFITM2
RNASE2 SGPP1 INSR RUNDC3B GPM6B AQP1 IFITM1 PPL TXNIP DNM1L KRT16 CXCL14 CDC20 ENPP2 DLK1 FOXC1 SERPINB5 STK32B MMP9 ITGA6 ASS1 ADGRG6 RNFT1 AHR P2RY14
CHI3L1 PPP2R2B OXA1L AMD1 AHNAK2 ZNF160 PCK1 MATN2 KRT14 AZU1 MSX1 SLC25A5 GPRC5B SPARCL1 OGDHL S100A10 RNASE3 SLC25A6 IKZF1 KRT1 PRTN3 ZIC1 SIX2 PKM CTSG
RPL36 EIF4B SATB2 CKB LPIN1 NNMT EIF3L RNASET2 SPATA20 BBOX1 SCG5 S100P MFAP3L FOXD1 CXCL5 IL13RA2 CALML5 RHOB CLDN10 PIGP ACKR3 CA2 VCAM1 ASAP2 PEG3
EIF3M EEF1A2 ELANE TACC1 POLD2 NEFM MAP1A NPIPB3 CADM1 RCAN1 CLEC11A TMEM176B SRGN ADIRF COXFA4L2 HMGCS1 MAP7 CHGB FLT3 FZD5 KCTD12 EIF3K PRUNE2 CST7 TNFAIP2
SSR4 FGFR3 LITAF BEX3 FGF9 DNAJC6 LTF CPVL PLK2 NPTX2 FBXO2 ITGB4 FBXW7 GRAMD2B KLF13 PTGER4 HSPA8 QPCT S100B GPX7 GPER1 TM7SF2 F13A1 MFGE8 SOD2
ACAN RSL1D1 CRIP1 SCRG1 SKAP2 CYP26B1 P4HTM SCG2 CCNG1 GTF2H3 LIPC DEFB1 DKK1 TAOK1 COL6A1 ST6GALNAC2 MMP12 CD14

Down-regulated or lower (247):
ABCD3 ABLIM1 ACSL5 ADAM9 ADH1B ADH5 AKAP12 AKR1B10 AKR1C1 AKR1C2 AKR1C3 AKT3 ALCAM ALDH3A1 ALDH3A2 ALOX5 AMIGO2 ANP32B ANXA5 AP1S2 APOC1 ASPN ATF3 ATP6V1H AUTS2
AXL BCHE BDH2 BID BIRC2 C7 CACNA1D CCDC22 CCNB2 CCND2 CCR5 CD52 CD55 CD96 CDK14 CDK19 CEACAM1 CENPU CES1 CHMP4A CHST7 CILP CKS2 CNN3 COA3
COL4A5 CREM CRISP3 CXCL12 CYB5A CYP1B1 CYP4B1 DEFA5 DHRS3 DIPK1A DOCK9 DPM3 DPYSL4 DVL3 EDNRA EFEMP1 EIF5A ELK3 ENC1 F3 FASN FAT4 FBLN5 FBP1 FBXL7
FGG FJX1 FLRT2 FOXF1 FOXF2 FOXG1 FTH1 GALNT7 GATA2 GATA6 GBP2 GCLC GEM GGA1 GNG11 GPRC5A GPX2 GSR GSTA4 HERC5 HERC6 HLA-DQA1 HLA-DRA HNRNPD HOPX
HSD17B4 HSPB6 IFI44 IFI44L IFIT1 IGFBP4 IGSF3 IKBKE IL1R1 INPP4B JCHAIN KANK1 KIF1B KLRB1 KMO KYNU LAMB1 LBH LGALS3BP LHFPL2 LIMCH1 LPAR2 LPXN LRRC17 LTB
MANSC1 MAP2K1 MAPK13 MARCKSL1 MEIS2 MFAP4 MLPH MX1 MX2 MXI1 MYH11 NAMPT NAT1 NAV2 NEBL NEDD9 NOTCH1 NOTCH2 NOX4 NQO1 NR2F1 NR4A2 NUDT9 OAS1 OAS2
PAK1IP1 PALLD PAPSS2 PBX1 PBX3 PDGFRA PDIA4 PDZRN3 PEA15 PFDN2 PFKFB3 PGC PHLDA1 PIP PKIG PLAAT4 PLEKHO1 PLSCR3 PPOX PRPF4 PTGER2 RAB11A RAB14 RAB20 REG1A
REG1B RHEB ROBO1 RPS6KA2 RPS6KA5 RUNX1T1 SCGB2A2 SCNN1A SEC24D SELENBP1 SEMA3C SFRP1 SGCE SH3BP4 SIDT2 SLC1A1 SLC7A1 SLCO1B3 SMARCA1 SMS SNX1 SOD3 SORD SPSB1 SRPX
SSBP2 STEAP1 STK10 STXBP6 SWAP70 TBC1D9 TBL2 TCAF1 TCF12 TCF21 TCF4 TCIM TFF3 TFPI TFPI2 TGM2 TIPRL TLR4 TM4SF1 TMC5 TMC6 TMEM123 TMEM268 TMEM47 TNIK
TOX3 TRAF4 TSPAN13 TSPO UGDH UPF3A USP3 VTCN1 WFS1 WLS WNT2 YAP1 YME1L1 ZBTB18 ZBTB38 ZC3H13 ZCCHC2 ZEB1 ZFP36L1 ZNF185 ZNF532 ZNF589
